# CRCGN014_HEPG2_24H:B21

Organism: Homo sapiens
Source: Harmonizome dataset Carcinogenome Chemical Perturbation Carcinogenicity Signatures
Set type: small molecule perturbation
Association: gene-small molecule perturbation associations by differential expression of gene following small molecule perturbation
Measurement: gene expression by L1000 assay

eugenol 39.8 um perturbation at 24 h in HEPG2 (Carcinogenome)

Increased expression (24):
NUDT9, SYNE2, MYLK, ABCC5, MLLT11, HERC6, GSTZ1, GPER1, AXIN1, EPHB2, MYBL2, CHMP6, KDM5A, ICAM1, PRKCH, PEX11A, SPTLC2, CYB561, SRC, IKZF1, SFTPB, DHDDS, TIMM17B, CYP2A13

Decreased expression (18):
- KDM3A (lysine demethylase 3A)
- VAT1 (vesicle amine transport 1)
- CCDC86 (coiled-coil domain containing 86)
- PPP2R3C (protein phosphatase 2 regulatory subunit B''gamma)
- ST6GALNAC2 (ST6 N-acetylgalactosaminide alpha-2,6-sialyltransferase 2)
- SUPV3L1 (Suv3 like RNA helicase)
- TSPAN4 (tetraspanin 4)
- CHMP4B (charged multivesicular body protein 4B)
- MAPK13 (mitogen-activated protein kinase 13)
- ZW10 (zw10 kinetochore protein)
- PKIG (cAMP-dependent protein kinase inhibitor gamma)
- IARS2 (isoleucyl-tRNA synthetase 2, mitochondrial)
- CDC25B (cell division cycle 25B)
- PTPRG (protein tyrosine phosphatase receptor type G)
- DNAJA3 (DnaJ heat shock protein family (Hsp40) member A3)
- STX4 (syntaxin 4)
- OXA1L (OXA1L mitochondrial inner membrane insertase)
- NRIP1 (nuclear receptor interacting protein 1)
